Organism: Homo sapiens
Source: Harmonizome dataset CM4AI KOLF21J CRISPRi Gene Perturbation Atlas
Set type: gene perturbation
Association: gene-gene perturbation associations by differential expression of gene A following perturbation of gene B
Measurement: gene expression by RNA-seq

Increased expression (239):
RNF112, TNFSF4, VN1R1, FBLN7, LCN15, CPB2, CRH, CFAP74, C1orf141, MYH15, UPB1, TEX19, OR14A16, CAMK2A, NFE2, C1orf116, C10orf105, ZPLD1, LHX6, EFCAB3, ZNF541, HES2, TCAP, GLUD2, TEX13B,
TMEM191B, C19orf67, SCNN1G, BMP8A, HES7, FPR3, CLEC19A, CASP4, PCDHB8, GPR22, FBLN2, FAM81B, GRIFIN, TDO2, SLC22A6, THEMIS, OIT3, TPPP, GSTT2, ADH6, PTK6, LBX2, CD69, B3GNT3, TDRD6,
NOTUM, TRPV5, LPA, LINC02268, ST6GALNAC1, CXCL13, SPI1, FRG2C, MED26, MYPN, ZNF441, C15orf62, UBE2QL1, GBP4, PTH1R, PRRT1B, CLEC20A, H2BW2, DUSP29, CBLIF, LORICRIN, SQOR, PHF24, MT4, SYT15,
LRRC72, LOC114841035, SBK2, GJA4, PLEKHG7, UPK3A, LURAP1L, USP26, WDR87, CYP2E1, KLHL35, P2RY8, ARMC12, CLDN24, PRR18, IL6, TACSTD2, PCDHB12, TAS2R31, ACR, P2RY4, TRIM15, VWA3B, DSC1, PTPN20,
CERKL, VSTM1, BAHCC1, NUTM2F, TAAR1, AQP9, PDCD1LG2, ARR3, MAGED4B, PLA1A, PRSS51, PRSS57, RPA4, SLC36A3, KLK3, TMEM132D, CMTM5, SMYD1, CLIC5, SERPIND1, ZMYND15, CHRNA6, CATIP, NOX1, SPHKAP,
SLC11A1, KCNJ16, LMAN1L, CYP2A6, BIN2, C10orf90, SPNS3, SULT2A1, RAD9B, PLET1, CEACAM20, CFP, RBBP8NL, CPA3, OTOP2, ADGRD1, PCDHGA4, CMPK2, ADGRF1, CYP4Z1, OR5B3, CBX8, CSF1R, TREH, DEFB134,
MYOZ2, MAGI3, C19orf73, RSBN1L, NOC4L, TRPC7, IKZF2, DMAC2, GRK6, GLRX5, KCNJ12, PTPN21, NFIB, FCRL5, MREG, TBCD, RNF146, FER, MAP9, DNAJA1, ARHGAP28, IGFL3, F2, PARVG, SERPINI1,
DUSP13B, SCART1, C5AR1, FOXJ1, VSTM2B, PLA2G4B, ZNF589, ZNF860, SURF1, YLPM1, TMEM86A, TTC16, PRSS36, TMEM62, CILP2, CEBPD, HTR3E, ARHGAP40, PATL2, NUDCD3, GAN, GCLC, HECW1, ARHGEF11, RNF7,
IPO5, DBR1, ZFP82, MOSPD2, COL9A1, NUDT11, LSM12, UBXN7, MRPL16, ARMC1, MDGA2, ANAPC5, MVK, SINHCAF, CRKL, FANCF, ACTR8, ZSWIM5, BSCL2, RNF8, FADS3, PARP11, LARGE2, FAM168B, WDR77,
MED20, BBX, TMEM187, TGFBR1, CFTR, DHX8, GALNT6, NR3C2, AGAP5, LTC4S, KCNK10, SULT6B1, LIMS2, PRPH2

Decreased expression (133):
- NFIX (nuclear factor I X)
- APOBEC3H (apolipoprotein B mRNA editing enzyme catalytic subunit 3H)
- PGLYRP1 (peptidoglycan recognition protein 1)
- MRPL53 (mitochondrial ribosomal protein L53)
- WDR5B (WD repeat domain 5B)
- SPTLC3 (serine palmitoyltransferase long chain base subunit 3)
- MUCL3 (mucin like 3)
- B3GNT8 (UDP-GlcNAc:betaGal beta-1,3-N-acetylglucosaminyltransferase 8)
- ACTR5 (actin related protein 5)
- GPR183 (G protein-coupled receptor 183)
- RHOB (ras homolog family member B)
- RHOV (ras homolog family member V)
- PITX3 (paired like homeodomain 3)
- LOXL4 (lysyl oxidase like 4)
- TNMD (tenomodulin)
- PPP1R3A (protein phosphatase 1 regulatory subunit 3A)
- ABCA13 (ATP binding cassette subfamily A member 13)
- ABCA10 (ATP binding cassette subfamily A member 10)
- PTGER3 (prostaglandin E receptor 3)
- SUSD2 (sushi domain containing 2)
- MTMR11 (myotubularin related protein 11)
- S1PR1 (sphingosine-1-phosphate receptor 1)
- SCYL3 (SCY1 like pseudokinase 3)
- ULBP3 (UL16 binding protein 3)
- ACTA1 (actin alpha 1, skeletal muscle)
- OR2A5 (olfactory receptor family 2 subfamily A member 5)
- HHEX (hematopoietically expressed homeobox)
- ZNF99 (zinc finger protein 99)
- TMPRSS11D (transmembrane serine protease 11D)
- FGF20 (fibroblast growth factor 20)
- UNC13C (unc-13 homolog C)
- GJB3 (gap junction protein beta 3)
- KCNRG (potassium channel regulator)
- ACKR3 (atypical chemokine receptor 3)
- SCGB1A1 (secretoglobin family 1A member 1)
- CCDC177 (coiled-coil domain containing 177)
- F2RL2 (coagulation factor II thrombin receptor like 2)
- B4GALNT2 (beta-1,4-N-acetyl-galactosaminyltransferase 2 (SID blood group))
- UBQLN4 (ubiquilin 4)
- PCDHA11 (protocadherin alpha 11)
- ZNF703 (zinc finger protein 703)
- AQP4 (aquaporin 4)
- PLA2G15 (phospholipase A2 group XV)
- MAFF (MAF bZIP transcription factor F)
- ANKH (ANKH inorganic pyrophosphate transport regulator)
- RBP7 (retinol binding protein 7)
- NBPF3 (NBPF member 3)
- BTG2 (BTG anti-proliferation factor 2)
- PRH1-TAS2R14 (PRH1-TAS2R14 readthrough)
- MTNR1A (melatonin receptor 1A)
- VCPIP1 (valosin containing protein interacting protein 1)
- RNFT1 (ring finger protein, transmembrane 1)
- KIF13B (kinesin family member 13B)
- HRAS (HRas proto-oncogene, GTPase)
- PHF10 (PHD finger protein 10)
- GABRA3 (gamma-aminobutyric acid type A receptor subunit alpha3)
- ZRANB2 (zinc finger RANBP2-type containing 2)
- ATP5MG (ATP synthase membrane subunit g)
- CACNB4 (calcium voltage-gated channel auxiliary subunit beta 4)
- ZNF639 (zinc finger protein 639)
- ECT2L (epithelial cell transforming 2 like)
- RMP64 (ribonuclease MRP subunit p64)
- FBXW2 (F-box and WD repeat domain containing 2)
- MICALL2 (MICAL like 2)
- DNAJB7 (DnaJ heat shock protein family (Hsp40) member B7)
- C3 (complement C3)
- DHRS12 (dehydrogenase/reductase 12)
- PDHX (pyruvate dehydrogenase complex component X)
- F8 (coagulation factor VIII)
- ATP8A2 (ATPase phospholipid transporting 8A2)
- SH2B2 (SH2B adaptor protein 2)
- RABIF (RAB interacting factor)
- MARVELD3 (MARVEL domain containing 3)
- CCDC127 (coiled-coil domain containing 127)
- GLRX3 (glutaredoxin 3)
- RPL13 (ribosomal protein L13)
- RBBP4 (RB binding protein 4, chromatin remodeling factor)
- GHDC (GH3 domain containing)
- SMIM47 (small integral membrane protein 47)
- PCDHA5 (protocadherin alpha 5)
- ZBTB7C (zinc finger and BTB domain containing 7C)
- ZFYVE27 (zinc finger FYVE-type containing 27)
- SLC9A6 (solute carrier family 9 member A6)
- PTTG1IP (PTTG1 interacting protein)
- BNIP3 (BCL2 interacting protein 3)
- TMEM120A (transmembrane protein 120A)
- ZNF491 (zinc finger protein 491)
- CATSPERQ (catsper channel auxiliary subunit theta)
- MROH7 (maestro heat like repeat family member 7)
- CCDC110 (coiled-coil domain containing 110)
- ALPK1 (alpha kinase 1)
- MEIOB (meiosis specific with OB-fold)
- PCDHGB6 (protocadherin gamma subfamily B, 6)
- TRPM3 (transient receptor potential cation channel subfamily M member 3)
- TAFA5 (TAFA chemokine like family member 5)
- SH3BP1 (SH3 domain binding protein 1)
- RSBN1 (round spermatid basic protein 1)
- ADGRA2 (adhesion G protein-coupled receptor A2)
- MLXIP (MLX interacting protein)
- PAPOLA (poly(A) polymerase alpha)
- SPICE1 (spindle and centriole associated protein 1)
- SLC4A11 (solute carrier family 4 member 11)
- H4C1 (H4 clustered histone 1)
- CLC (Charcot-Leyden crystal galectin)
- ANKRD6 (ankyrin repeat domain 6)
- WDR83OS (WD repeat domain 83 opposite strand)
- ZNF682 (zinc finger protein 682)
- GAL (galanin and GMAP prepropeptide)
- PDPK1 (3-phosphoinositide dependent protein kinase 1)
- SV2A (synaptic vesicle glycoprotein 2A)
- SMIM12 (small integral membrane protein 12)
- PLXNA1 (plexin A1)
- CYBC1 (cytochrome b-245 chaperone 1)
- ACOX3 (acyl-CoA oxidase 3, pristanoyl)
- ASF1B (anti-silencing function 1B histone chaperone)
- MARK1 (microtubule affinity regulating kinase 1)
- SLC41A2 (solute carrier family 41 member 2)
- MBD1 (methyl-CpG binding domain protein 1)
- ERICH1 (glutamate rich 1)
- ZCCHC14 (zinc finger CCHC-type containing 14)
- TPM4 (tropomyosin 4)
- SNX27 (sorting nexin 27)
- ZNF540 (zinc finger protein 540)
- KIRREL2 (kirre like nephrin family adhesion molecule 2)
- GPX2 (glutathione peroxidase 2)
- VAMP5 (vesicle associated membrane protein 5)
- JMJD6 (jumonji domain containing 6, arginine demethylase and lysine hydroxylase)
- TRPC1 (transient receptor potential cation channel subfamily C member 1)
- CCNDBP1 (cyclin D1 binding protein 1)
- SDHA (succinate dehydrogenase complex flavoprotein subunit A)
- RDH14 (retinol dehydrogenase 14)
- NRAS (NRAS proto-oncogene, GTPase)
- PTPRT (protein tyrosine phosphatase receptor type T)

Gene set: PPARA
peroxisome proliferator-activated receptor alpha. Peroxisome proliferators include hypolipidemic drugs, herbicides, leukotriene antagonists, and plasticizers; this term arises because they induce an increase in the size and number of peroxisomes. Peroxisomes are subcellular organelles found in plants and animals that contain enzymes for respiration and for cholesterol and lipid metabolism. The action of peroxisome proliferators is thought to be mediated via specific receptors, called PPARs, which belong to the steroid hormone receptor superfamily. PPARs affect the expression of target genes involved in cell proliferation, cell differentiation and in immune and inflammation responses. Three closely related subtypes (alpha, beta/delta, and gamma) have been identified. This gene encodes the subtype PPAR-alpha, which is a nuclear transcription factor. Multiple alternatively spliced transcript variants have been described for this gene, although the full-length nature of only two has been determined. [provided by RefSeq, Jul 2008] (NCBI Entrez Gene Database, 5465)
